Organism: Homo sapiens
Source: Enrichr library LINCS L1000 Chem Pert
Set type: genes differentially expressed after treatment with a drug or compound
Resource: https://clue.io/

Up-regulated or higher (85):
ACAA2 ADAM17 ADGRE5 AKAP13 AKR1A1 ALOX5AP ARHGAP19 ARL2BP ATP5F1D ATP6V0E1 C2CD2L CALU CDC14A CHD8 CMAS CNOT6 COCH COPS7B COPS8 COPZ1 CYP1A2 DLEC1 DTNA DTX2 ESF1
HAVCR1 HMOX1 HUNK HUS1 ID4 IDH3A IDH3G IFI44L IFNA14 IFNW1 IL22RA1 IMPG1 INF2 ING1 ITGA4 KCNA3 KCNK15 KIRREL1 LAG3 LDLRAP1 LGR4 LIMK2 LOC145678 MAB21L1 MAP4K5
MCTP1 MIS18A MLNR MPP3 MTCL1 MVB12B NCR3 NOX4 NOX5 NPM1 NPM3 NR3C1 NRSN2 NRTN NTRK2 OPRM1 P2RY14 P2RY2 PNMA2 PNOC PPP1R9A PPP6R1 PRDM5 PRKCI PRLR
PRPF18 PTMA RBCK1 RENBP SOX4 SYNRG TADA3 TBC1D1 TCF12 ULK2

Down-regulated or lower (75):
- ACTG1 (actin gamma 1)
- ADAM20 (ADAM metallopeptidase domain 20)
- ADGRG3 (adhesion G protein-coupled receptor G3)
- AMZ2 (archaelysin family metallopeptidase 2)
- ANXA11 (annexin A11)
- AP3S2 (adaptor related protein complex 3 subunit sigma 2)
- APOC4 (apolipoprotein C4)
- ARG2 (arginase 2)
- ARID5B (AT-rich interaction domain 5B)
- ARL3 (ARF like GTPase 3)
- ARPC2 (actin related protein 2/3 complex subunit 2)
- ASAH1 (N-acylsphingosine amidohydrolase 1)
- ASB1 (ankyrin repeat and SOCS box containing 1)
- ASGR2 (asialoglycoprotein receptor 2)
- ASH1L (ASH1 like histone lysine methyltransferase)
- ASIC2 (acid sensing ion channel subunit 2)
- ASMT (acetylserotonin O-methyltransferase)
- ATP2A3 (ATPase sarcoplasmic/endoplasmic reticulum Ca2+ transporting 3)
- ATP2C1 (ATPase secretory pathway Ca2+ transporting 1)
- ATP6V1D (ATPase H+ transporting V1 subunit D)
- BABAM2 (BRISC and BRCA1 A complex member 2)
- BRCA2 (BRCA2 DNA repair associated)
- BTC (betacellulin)
- BZW1 (basic leucine zipper and W2 domains 1)
- CASKIN2 (CASK interacting protein 2)
- CAT (catalase)
- CCDC33 (coiled-coil domain containing 33)
- CCL5 (C-C motif chemokine ligand 5)
- CD33 (CD33 molecule)
- CD3G (CD3 gamma subunit of T-cell receptor complex)
- CD4 (CD4 molecule)
- CEP112 (centrosomal protein 112)
- CFLAR (CASP8 and FADD like apoptosis regulator)
- CHMP6 (charged multivesicular body protein 6)
- COPB2 (coat protein complex I subunit beta 2)
- DAP (death associated protein)
- DAXX (death domain associated protein)
- DDX19A (DEAD-box helicase 19A)
- DENND3 (DENN domain containing 3)
- DHX9 (DExH-box helicase 9)
- DNAJA3 (DnaJ heat shock protein family (Hsp40) member A3)
- EEF1D (eukaryotic translation elongation factor 1 delta)
- EHMT1 (euchromatic histone lysine methyltransferase 1)
- EIF4EBP2 (eukaryotic translation initiation factor 4E binding protein 2)
- EPHB1 (EPH receptor B1)
- ERAP1 (endoplasmic reticulum aminopeptidase 1)
- ESS2 (ess-2 spliceosome associated protein)
- FGFR2 (fibroblast growth factor receptor 2)
- FUBP1 (far upstream element binding protein 1)
- GFER (growth factor, augmenter of liver regeneration)
- GFPT1 (glutamine--fructose-6-phosphate transaminase 1)
- GRIN1 (glutamate ionotropic receptor NMDA type subunit 1)
- GYS1 (glycogen synthase 1)
- HEXIM1 (HEXIM P-TEFb complex subunit 1)
- HIKESHI (heat shock protein nuclear import factor hikeshi)
- HLTF (helicase like transcription factor)
- HTATSF1 (HIV-1 Tat specific factor 1)
- IFNA2 (interferon alpha 2)
- IQGAP1 (IQ motif containing GTPase activating protein 1)
- MAP4K4 (mitogen-activated protein kinase kinase kinase kinase 4)
- MELK (maternal embryonic leucine zipper kinase)
- MNAT1 (MNAT1 component of CDK activating kinase)
- NOP14-AS1 (NOP14 antisense RNA 1)
- NUSAP1 (nucleolar and spindle associated protein 1)
- OXA1L (OXA1L mitochondrial inner membrane insertase)
- OXCT1 (3-oxoacid CoA-transferase 1)
- PLPP1 (phospholipid phosphatase 1)
- RAP1GAP (RAP1 GTPase activating protein)
- SCP2 (sterol carrier protein 2)
- SLC25A14 (solute carrier family 25 member 14)
- SPAG7 (sperm associated antigen 7)
- TBP (TATA-box binding protein)
- TIMP2 (TIMP metallopeptidase inhibitor 2)
- TMEM258 (transmembrane protein 258)
- ZNF586 (zinc finger protein 586)

Gene list: CPC014 MCF7 24H-BRD-K38615104-10.0
